Organism: Homo sapiens
Source: Enrichr library RNAseq Automatic GEO Signatures Human
Set type: genes differentially expressed between conditions of a GEO RNA-seq study

Up-regulated or higher (250):
AAK1, ABCB6, ABL2, AC093642.5, ACADVL, ACAP2, ADAMTS9, ADI1, AFF1, AFF4, AHNAK, AIFM2, AK4, AKR1C3, ANK3, ANXA2, AP000769.1, ARHGEF12, ARRDC3, ASF1A, ATP2B4, ATP6V0A1, BAG3, BCL2, BEND6,
BIRC6, CACUL1, CALML4, CAST, CDON, CEP350, CEP85L, CGNL1, CHRM2, CHRNA3, CLOCK, CREM, DCX, DDX3Y, DIPK1A, DNAJC25, DNAJC3, DOCK4, DSE, DST, DUSP10, DUSP3, DUXAP9, DYNC1H1, DYRK2,
ECPAS, EGLN3, ELF1, ELK4, EVI5, EXOC1, EXOC8, FAM171B, FERMT2, FMN1, FTH1, FTL, GCLC, GCLM, GPCPD1, GPR155, GPX3, GREB1L, GRIN3A, GSR, GSTM3, GSTP1, GTF3C4, HELZ, HEXIM1,
HLA-A, HMBOX1, HMOX1, HSP90AA1, IDE, IDS, IFT25, IGF2R, IQGAP1, ITM2B, ITPR1, JAK1, KCTD12, KDM3A, KIF21A, KLF7, KLHL15, KPNA1, LAYN, LCOR, LEPROT, LGR4, LIFR, LIN7A, LIX1,
LNPEP, MACF1, MAN1A1, MAN2A1, MAP1A, MAP1B, MAP3K1, MAP3K2, MARCHF6, MDM2, ME1, MEST, MFAP3L, MIA3, MVP, MXRA7, MYO1B, MYO9A, MYSM1, NCOA1, NEDD4, NEFH, NEFM, NEK1, NEK7,
NES, NFAT5, NQO1, NRP1, NRP2, NUFIP2, NUP153, NXPE3, OLFM1, OPRD1, PALM3, PANX2, PCDH9, PCYT1A, PDE3A, PDZRN3, PELI2, PGAP1, PHC3, PIK3R1, PIR, PLS3, POMP, PRDX1, PRKCA,
PRR5, PRSS12, PSAP, PSMC1, PSMD1, PSMD12, PSME4, PTAR1, PTTG1IP, RAB31, RAB3B, RFLNB, RGS4, RGS5, RNF150, RNF38, RP11-113I24.1, RPAP2, RPS27L, RUFY3, RUNX1T1, SACS, SBNO1, SCARB2, SCN9A,
SCPEP1, SECISBP2L, SERINC1, SERINC3, SERPINE2, SERTAD2, SESN3, SGTB, SKIL, SKP1, SLC30A7, SLC39A6, SLC5A3, SLC6A6, SLC7A6, SLX1A, SMAD9, SMG1, SOCS6, SOD1, SPATS2, SPPL2A, SQSTM1, ST8SIA2, STMN2,
SYNM, SYNPO2, SYPL1, TANC1, TBK1, TEX19, TFE3, TKT, TLE4, TNFRSF19, TOB1, TOR1AIP2, TP53BP2, TRAK2, TRIM2, TRIO, TRIP12, TSPYL1, TSPYL2, TXN, TXNRD1, UBR4, UBXN7, UCHL1, UHMK1,
UNKL, VCP, WASHC4, WDR26, WFIKKN2, XPO4, YOD1, YPEL5, ZBTB18, ZBTB2, ZBTB21, ZBTB37, ZBTB43, ZC3H8, ZEB1, ZMAT3, ZNF117, ZNF217, ZNF224, ZNF559-ZNF177, ZNF654, ZNF721, ZNF75A, ZNF800, ZNF844

Down-regulated or lower (250):
ABCA12, ACAT2, ACO2, ACTG1, ADAMTS17, ADAMTS8, ADAMTSL1, ADCK2, ADCY1, ADGRB3, AGBL5, AHCY, AL589743.1, ALYREF, AMZ2, ANP32A, APBB3, APEX1, ARF5, ARHGAP33, ARHGAP36, ARPIN, ASF1B, ASNS, ATP6V0E2,
ATXN7L3B, AURKB, BEX1, BEX3, BEX4, C22orf39, C2orf68, CADM2, CAMK2N2, CARS2, CBX2, CDC45, CDCA5, CDCA7L, CDK5, CDK5R1, CENPM, CENPV, CHAC1, CHGA, CITED2, CLN6, CLSTN2, CNTN2, COL9A2,
COX8A, CRABP1, CSMD2, CTDSP1, CTNNA2, CXCR4, DAZAP1, DBH, DCAF11, DCAKD, DGCR5, DHCR7, DHPS, DHRS2, DLK1, DPP6, DPYSL5, DUT, DYNC2I2, E2F8, EDF1, EIF3C, EIF3K, EIF4A1, ENDOG,
ENSA, ESPL1, FANCD2, FDFT1, FDPS, FEN1, FJX1, FLRT1, FNTB, FOXO6, FUS, GALNT17, GAP43, GATD3, GDF11, GINS2, GOLGA2P7, GPR173, GPRIN1, GRM8, H1-0, H1-10, HNRNPA1, HNRNPAB, HRH3,
HTR3A, IDH2, IGFBP5, IGSF9, ILF3, INSIG1, INSM2, JADE1, JRK, JUND, KCNH1, KIF2C, KIFC1, KLHDC3, LDB2, LIG1, LINGO2, LMO3, LMTK1, LRATD1, LRBA, LSAMP, LSS, LYPD1, MAF1,
MAGED1, MAGEF1, MAML3, MANEAL, MARCKS, MARS1, MCM2, MCM3, MCM4, MCM5, MCM7, MCRIP1, MEIS1, MIF4GD, MMAB, MRPL11, MRPL12, MTHFD1, MXD3, MYBL2, NAA40, NDUFV1, NEGR1, NLGN4X, NOC2L,
NOVA2, NPM3, NREP, NRSN1, NSD2, NTN3, NTRK1, NTRK3, P2RX3, PC, PCDHGB7, PCOLCE, PCYT2, PFAS, PHB2, PHF21B, PHGDH, PIMREG, PKIG, PKN1, PLEKHG4, PNMA1, PODXL, POLA2, POLL,
POLR1G, POLR2H, PRR36, PSAT1, PTPRN2, PYCR1, R3HDM2, RADIL, RASL10B, REC8, RMI2, RNF182, RPS29, RRM2, RTL8A, RTN4R, SBK1, SCD, SELENOH, SENP3, SEPHS1, SHD, SLC1A4, SLC25A29, SLC38A10,
SLC44A5, SLIT3, SLITRK5, SNRPA, SORBS2, SOX12, SQLE, SRCIN1, SREBF2, STX10, SUMO3, SUPT3H, SURF1, TAGLN3, THEM6, THSD7B, TM7SF2, TMCC2, TMEM106C, TMEM129, TMEM250, TMEM59L, TNR, TRIB2, TSHZ2,
TSPAN18, TSPYL4, TUBA1A, TUBA1B, TUBA1C, TUBB, TUBB2A, TUBB2B, TUBB3, TUBG1, TUBGCP6, TXNIP, TYMS, UBE2S, UNG, USF2, UTRN, VEGFD, WDR24, XRCC3, YARS1, ZBED10P, ZC3H7B, ZFTA, ZNF219

Gene set: Glycolysis Keap1-Nrf2 Metabolite-Induced Posttranslational GSE116642 1
Study: GSE116642
